Organism: Homo sapiens
Source: Enrichr library Sciplex Drug Perturbation Signatures 2025
Set type: genes differentially expressed after treatment with a drug or compound
Resource: https://jaspar.elixir.no/

Up-regulated or higher (499):
HNRNPA1 MEGF9 ZDHHC9 NDUFAF6 PALLD WDFY1 RFX7 DDX56 RPL4 SNRPD3 TRIML2 CALR ELOVL6 RBMS1 TPI1 MUSK ATP2A2 MDM2 EIPR1 VAPB ITGA3 KNL1 IMMP2L MCM6 ZMYND8
NOP56 XRCC6 NUSAP1 POLD3 AKR1C2 CCT3 RBMX LDHA PBX3 PRDX1 MAP7 PPP1R12A RPL34 MIB1 MBOAT2 ARHGAP35 SRRM2 CCNI CALM1 PSPC1 MYOF UBE4B NR2F6 PROS1 DENND5B
ACSL3 BZW1 HNRNPU MRPL19 DYNC1H1 RFWD3 NHSL3 CD81 CAMTA1 EEF1D COX15 MPZL1 PTGES2 PANK1 PTPN11 SCAPER PSENEN DNAJC1 CAPNS1 MSH2 CYCS EML6 RDX CCND3 NCAPD2
PA2G4 RNASEK ZNF280D SULF2 PLCE1 ST3GAL5 CD151 SPTBN1 COPB1 MYCBP2 VKORC1 BASP1 CLIP1 RNF41 DTL PAPOLG DCAKD PHF3 SMC5 APPBP2 AKR1C3 CST3 INVS REV3L COX8A
PLS3 GTF2H3 CDPF1 FXYD5 ENO1 NUCKS1 TASP1 UBL4A TBL1XR1 CLTC CNOT10 FGF13 ATP5MJ CLPTM1 PBX1 HSP90AA1 SEC31A TRIM27 RAD18 RPL39 MKI67 UBA1 SSH2 PAPPA TTC27
TMOD3 KIF20B WWOX MYO9B SYNE2 PROC BLTP2 BAZ1A TRNP1 RBM3 NRG2 WAPL DPP8 MPG RAD51C UPF3B TNFRSF10D PCYOX1 PJA2 TNS3 DOCK1 PRKCE ITGB5 MIS18BP1 ATP5F1B
LGMN RDH11 CLIC1 MAP1B TOMM20 GPX2 NMRAL1 CPSF2 LRIG1 PAWR KDM5A PPM1D GPHN SPIDR SHCBP1 CPNE8 ACTN4 PDXK AKR1B10 GPS2 KIF13A MAP4K5 WWP1 ABCC2 CSE1L
ARB2A KRT81 LRPAP1 SMURF1 SDHA HECTD4 USF3 RNF103-CHMP3 BRI3BP USP1 ECT2 METTL15 TKT SHLD1 MAPRE2 AK1 PPP1CA PSMC4 MAML2 GAPDH DIAPH3 HSP90B1 M6PR PDZD8 ZC3H3
ZZZ3 SLIT3 AKAP13 UBC FTH1 SLC25A16 FOXM1 TCTN3 ESCO2 TFCP2 CUEDC1 SMIM44 DEAF1 SIK3 PSMD1 STIP1 CLASP2 AGPS USP9X EHMT2 PRR11 GNPDA1 NRIP1 UBE2E2 PGAP1
ITFG1 COL4A5 AHNAK TPT1 KIF5B PDE7B HOOK3 ATAD5 TM4SF1 FANCI GALNT10 PCLAF PILRA PRKDC IDH3B ALDH3A1 EGFR SND1 ADCY8 YWHAE SMC4 TBCK KITLG NFATC3 RPS16
ALDH1A1 LAMC1 BTRC LIN9 POLK PDCD6 SLCO3A1 DOCK9 PRKRIP1 BAX VCP MRTFB MTA3 COX7A2 FDFT1 PRR14L ANXA1 BRCA1 ARL4C NEIL3 CEACAM6 PYCR1 ACTN1 GSTP1 USP34
GLYR1 TLN1 CAMSAP1 CDC37 GTF2IRD1 MED13L APRT ABL1 IPO9 PHF14 EDF1 SCD E2F3 KIF22 DCBLD2 PRKX GMPS KTN1 RPS5 CKAP4 PPFIBP1 KDELR1 DDB2 ABTB3 RPS18
CCDC93 USP48 VPS72 BLM POLE SLC1A5 ROCK1 CLDN2 SLC38A1 USP8 LDHB PCSK7 ACYP2 ZC3H4 EEF2 SLC31A1 TPST2 MTMR9 RAB10 RHOA CHD9 DDOST CAPN1 RB1 IMMT
RPL15 CENPP CCND1 PSMC5 NUP107 OAZ1 EIF3I TAOK1 CDK12 CCDC138 BRCA2 POLH RPL5 CCDC66 MORC4 LAMB1 KAT6B SDC1 C1RL RBBP6 RPS6 POTEF GGNBP2 ZNF704 PPP2R2D
RHOT1 UBB ARHGAP11B ASPM ROCK2 RPS21 CDKAL1 DIP2B TNFRSF1A OCIAD1 FOXO3 EXOSC1 PLEC SBF2 MATN2 BORCS5 BFAR CLINT1 POLR2L PRKAR2A TAOK3 NIPSNAP2 KANTR PDS5A UBE2M
UNK ID3 YWHAB PKM CELF1 SEC61A1 CYP20A1 PPIG KIAA0319L SPATS2 RPS19 MIA3 CEP89 S100A4 VIM MYL6 RECQL PTPRM HSPG2 UBAP1 RPSA TNFRSF10A SNX1 TAF3 DNA2
PRRC2C PPM1B TUFM BRWD1 SMG5 ABHD2 MRPL24 ASAP2 NACC2 HADHB RPS3 WNT7B RPS20 MYH10 SYTL2 IQGAP1 TUBB FLNB TSR1 CCT5 ACOT7 TMEM44 CCT7 RTN3 GANAB
DAB2IP RETREG3 AGR2 PFN1 TUBA1B GNAQ UNC13A MSL1 RPL23A AFF4 TFB1M RERE UIMC1 COL5A2 GHDC RPS9 TGIF1 SETD2 ARHGAP18 CREBBP POLA2 FERMT2 NSD1 EXOSC5 SEC22A
LMBR1 LOC112694756 CD63 SYT1 NUDC RPL8 CSGALNACT1 PDIA6 ZC3H15 AFTPH TOP2A CPLX2 S100A10 WWTR1 RAB33B MYO5C KCTD1 SCRIB EMC10 DNM2 TNFAIP8 RABL6 RPS2 RAD51B ASCC3
ANXA13 ARHGDIA UBE3D PTBP3 URI1 SSBP3 RACK1 POLE2 PDE10A PPIB EIF4G1 PLCB4 CMIP GNB1 MAPKAP1 KRT18 TMSB10 GPS1 TIMM23 ZNF217 P4HB SRPK2 AP3B1 TRAP1

Down-regulated or lower (500):
AAGAB, ABCC1, ABCC3, ABCC4, ACBD3, ADAM10, ADNP, AFF1, AHCYL2, AHI1, AKR1B1, AKR1C1, AKT3, ALCAM, ALDH3A2, ALMS1, ANK3, ANKRD17, ANKRD28, ANP32A, ANXA2, AOPEP, APP, AQR, ARF4,
ARHGAP24, ARHGAP26, ARHGAP5, ARHGEF28, ARID1B, ARID2, ARID4B, ARIH1, ARL15, ARPC2, ASAP1, ATE1, ATP11C, ATP13A3, ATP6V0E1, ATRN, ATXN1, ATXN2, AUTS2, AVPI1, B4GALT1, BAIAP2L1, BCAS3, BDP1, BICD1,
BIRC6, BMPR1B, BPTF, BRD3, BTAF1, BTBD7, C2CD3, C5, CA12, CACNA1D, CAPN2, CBFA2T2, CCT4, CD46, CDC27, CDC42, CDC42BPA, CDIN1, CDK13, CDK19, CDR2, CDYL, CEBPZ, CEP95, CERS6,
CERT1, CFDP1, CHORDC1, CLIP2, CLNS1A, CLU, CLYBL, CMTM4, CNKSR3, CNNM2, CNTN1, CNTNAP3, CNTNAP3B, COL4A3, COMMD10, COP1, CP, CPEB2, CPEB4, CPSF7, CPT1A, CRIM1, CRK, CRLS1, CSPP1,
CTPS2, CUX1, CYB5B, CYFIP1, CYRIB, DAPK1, DAZAP2, DDX46, DENND1A, DHRS3, DIDO1, DIS3L2, DNAJB6, DNM1, DOCK5, DSPP, DTNB, DUSP5, DYNC2LI1, EBF1, EFNA5, EFTUD2, EHBP1, EIF3L, EIF4A1,
ELL2, ELMO1, EML4, EP300, EPS8, ERBIN, ERC1, ERC2, ETNK1, EVA1C, EVI5, EXT1, EYA4, FA2H, FAM107B, FAM120A, FAM13A, FAM168B, FAM174B, FBXL20, FBXO17, FCGBP, FGA, FGB, FGL1,
FHIT, FMNL2, FN1, FNBP1L, FNBP4, FNDC3B, FOSL1, FOXP1, FSTL4, GAL3ST1, GALNS, GALNT15, GATAD2B, GBE1, GCLM, GCNT2, GEMIN5, GEN1, GFPT1, GLIS3, GLS2, GMDS, GMEB1, GNA12, GNAS,
GOLGA4, GPATCH8, GPBP1L1, GPC6, GPCPD1, GPD2, GPRC5A, GPRIN3, GRAMD1A, GRB14, H1-3, HDAC8, HDLBP, HIF1A, HIP1, HIPK2, HKDC1, HM13, HMBOX1, HMGCS1, HNRNPUL1, HOMER2, HSF1, IDI1, IGF2BP1,
IGF2BP3, IGSF1, IL15, INTS1, IPPK, IQGAP2, ITFG2, ITGA2, ITGAV, JADE1, JMJD1C, KATNIP, KCMF1, KCNT2, KDM2B, KDM6A, KHDC4, KIDINS220, KIFC3, KLF6, KLF7, KMT5B, KPNA1, KRIT1, KRT8,
KYNU, LDLR, LDLRAD4, LGALS3BP, LGR4, LIMCH1, LIMS1, LMAN1, LMNA, LPGAT1, LPP, LRRFIP1, LRRFIP2, LRRK1, LRRK2, MACROD2, MAML3, MAP3K1, MAP3K2, MAP4K4, MAVS, MBNL1, MCU, MEF2A, METTL16,
MGLL, MIER1, MISP, MLLT3, MLPH, MLXIP, MON2, MRTO4, MSI2, MTCL1, MTCL2, MTR, MTUS1, MUC5AC, MUC5B, MYADM, MYO10, MYO18A, MYO19, MYO1B, MYO1D, MYO1E, MYO9A, NAA25, NBEA,
NCKAP5, NCOR1, NECTIN2, NFAT5, NFE2L2, NFIA, NIPBL, NOVA1, NPAS2, NR1D2, NR4A1, NR4A2, NRG1, NUP98, OPA3, OPHN1, PABPC1, PALS2, PARD3, PARG, PCDH9, PCDHB16, PCED1B, PCNX2, PDE3A,
PDE4D, PDE7A, PDE8A, PDK4, PDLIM5, PER2, PERP, PHACTR4, PHGDH, PIAS1, PICALM, PIK3CB, PIR, PLA2G4A, PLAUR, PLCB1, PLCXD3, PLEKHA1, PLEKHA5, PLXNA2, PMEPA1, POLR1A, POU2F1, PPHLN1, PPM1G,
PPP3CA, PRKCA, PRNP, PSD3, PSEN1, PSMD5, PSME3IP1, PSME4, PTCD3, PTGR1, PTK2, PTP4A2, PTPRA, PTPRK, PUM2, PUM3, QSER1, R3HDM2, RAB1A, RAB6A, RABAC1, RABEP1, RABGAP1L, RAI14, RANBP17,
RAP1B, RAP1GDS1, RARRES1, RASAL2, RBBP4, RBFOX3, RBL2, RBM20, RBM23, RBM26, RBM33, RBPMS, REST, RHPN2, RICTOR, RIN2, RIOK3, RND1, RNF19A, RNF38, RNPEP, RORA, RPH3AL, RPL13A, RPL19,
RPL28, RPL36, RPLP1, RPS11, RRAS2, RREB1, RUVBL2, S100A6, SAFB2, SCAF11, SEC24A, SEPTIN6, SERPINE1, SETBP1, SETD5, SETX, SH3D19, SH3RF1, SHANK2, SIAH1, SIK2, SIPA1L3, SLC12A2, SLC20A1, SLC20A2,
SLC22A3, SLC23A1, SLC38A2, SLC39A9, SLC41A2, SLTM, SMAD2, SMAD3, SNRNP200, SOS1, SPAG9, SPG11, SPPL2A, SPRED1, SPRED2, SQSTM1, SREBF2, SREK1, SRGAP1, SRSF11, ST6GAL2, STK24, SUMF1, SYNCRIP, TAB3,
TACC1, TACC2, TANK, TBC1D8, TBC1D9B, TBCE, TCF12, TCF20, TCP11L1, TENT2, TET3, TFPI, TGFB2, TGOLN2, THSD4, TM9SF3, TMEM51, TNPO2, TNRC6A, TNRC6B, TOM1L1, TP53, TP63, TPM4, TRA2A,
TRAPPC12, TRIM24, TRIM37, TRIO, TTC28, TXN2, TXNRD1, TYK2, UBASH3B, UBE2E3, UBE2N, UBE2O, UBE2R2, UBQLN1, UBR1, UBXN4, UCK2, UGCG, UGDH, UNC13B, UNC5D, USP22, USP25, USP3, UTP6,
VAC14, VCL, VDAC1, VIRMA, VPS54, WAC, WDR20, WDR59, WDR7, WWP2, XIAP, XPO1, XPOT, XRCC5, YPEL2, YWHAG, YWHAZ, ZBTB7A, ZFAND6, ZKSCAN1, ZNF33B, ZNF609, ZNF644, ZNF75D, ZSCAN5A

Set: A549 CARMOFUR 1ΜM 24H
